Organism: Mus musculus
Source: Enrichr library RNAseq Automatic GEO Signatures Mouse
Set type: genes differentially expressed between conditions of a GEO RNA-seq study

Up-regulated or higher (250):
5031439G07Rik, Abl2, Ablim1, Acsl6, Adamts18, Adcy1, Adgrb1, Adgrb2, Adora1, Aff4, Ago2, Akap11, Alcam, Aldoc, Apaf1, Arfip1, Armcx2, Asxl3, Atat1, Atxn1l, Axl, B3glct, Baz2a, Bcl2, Bcl7a,
Bex3, Bhlhb9, Brd3, Cachd1, Hpca, Cbx1, Cbx5, Ccdc80, CCL21C, Cd81, Cemip, Chd7, Chic1, Chl1, Clcn5, Clint1, Clock, Cmtm4, Cnih2, Cnot6, Cracd, Crip2, Csnk1d, Csnk1g1, Csrnp2,
Ctbp2, Ctdsp2, Cybrd1, Cyfip2, Dcaf10, Dcaf11, Dcaf7, Dcp2, Ddx1, Ddx50, Dennd11, Dhx15, Dpf2, Dr1, Dusp26, Dynll2, Ei24, Eif2s3x, Elovl5, Eml1, Enho, Epha3, Epha4, Erh, Erhrt-ps,
Etnk1, Ezr, Fabp7, Fam171a1, Fam91a1, Fat3, Fer, Fhod3, Flot2, Foxp2, Frmd6, Frrs1l, Fstl1, Fubp1, Fzd1, Gab1, Galnt7, Gan, Garem1, Gas7, Gdf11, Glce, Gna11, Gna13, Gnaq,
Golgb1, Gpc3, Gpc4, Gpr156, Gspt1, Hadhb, Hs2st1, Idi1, Igfbp5, Igsf11, Il17rd, Insyn1, Ipmk, Isca1, Itgb8, Kcne5, Kif3b, Lats1, Ldha, Lnpep, Lonrf1, Lrp12, Lrp6, Luzp2, Maged1,
Man1a2, Map3k2, Mapk14, Max, Mbtps1, Megf10, Mfge8, Mgat5, Mib1, Mid1ip1, Minar2, Mkrn1, Mlc1, Mmd2, Mrc2, Mrfap1, Mtcl1, Mtmr7, Mtrnr2l7, Myo5a, Ndst1, Nedd9, Nell2, Nherf1, Notch2,
Nrxn1, Nsmf, Nudt10, Nynrin, Oprl1, Ormdl3, Otud7b, P4ha3, Palmd, Pag1, Pappa2, Parm1, Pcbp1, Pcdh17, Pcdh7, Pcdhac2, Pcp4, Phactr2, Phf20, Phlpp2, Phtf1, Phtf2, Pip4p2, Plcb1, Plekha8,
Ppm1f, Ppp1r12a, Ppp6c, Prkd1, Prr3, Psd2, Ptges3, Ptges3-ps, Ptprg, Rab3a, Ranbp6, Rapgef2, Rasl11b, Rbpj, Rcn2, Rnd3, Rnf14, Rnf152, Rnf2, Rnf217, Rprd1a, Ryr2, Scamp1, Scg3, Sel1l3,
Septin11, Septin7, Serp1, Sfrp1, Sfrp2, Slc14a1, Slc1a1, Slc26a7, Slc36a4, Slc38a3, Slc39a9, Slc6a17, Slc6a7, Snrpn, Sparc, Add1, Stk24, Stradb, Stxbp6, Sucla2, Syt11, Tet3, Tgfbr1, Thap12, Timp2,
Tlk2, Tmed7, Tmem70, Tmem74, Tnc, Tspyl1, Ttc33, Ttyh1, Tubb2a, Ubash3b, Ube2n, Ube3c, Ugdh, Unc5b, Uqcrh, Usp46, Vcam1, Vit, Vps35, Ykt6, Zbed4, Zcchc14, Zfp655, Zkscan1, Zmat3

Down-regulated or lower (250):
Abcb6, Abcg2, Acadsb, Acly, Adamts7, Afap1, Ago1, Akna, Akt1s1, Alg13, Angpt1, Ank, Ap3m2, Ark2c, Arl14ep, Arl4d, Arpp21, Asns, Atf5, Atp5po, Babam1, Basp1, BC005537, Bnip3l, Brpf3,
Btbd2, Cacna1h, Cacng2, Camk4, Capns1, Cbfa2t3, Cbx7, Cc2d2a, Ccdc92, Cd200, Cdh13, Celf4, Cep41, Chd5, Chn1, Chn2, Clstn1, Clvs1, Commd9, Crlf2, Ctsa, Cul9, Cux2, Czib, D2hgdh,
Ddx41, Dhcr7, Dhrs4, Dnaaf5, Dok7, Dusp28, Dusp8, E2f1, E2f6, Ebf4, Eif1b, Eif3f, Eml6, Eno1, Epdr1, Epn2, Eri1, Faap20, Fads2, Fam234b, Faxc, Foxp4, G6pdx, Gabrb2, Galnt18,
Garem2, Gcg, Gclc, Rgs16, Gm17214, Gm2830, Gm45062, Gm8797, Gmfb, Grb2, Guf1, Gys1, Hacl2, Hdgf, Hemk2, Igsf21, Iqsec3, Jag1, Kat6a, Kcnh8, Kifap3, Kitl, Klhl20, Krr1, Lamtor3,
Leprotl1, Lmo1, Lrpap1, Mad1l1, Maneal, Ebf3, Meis1, Metap1d, Mfng, Mfsd1, Mks1, Mlf2, Mmp15, Mn1, Mrm1, Mrps11, Mydgf, Nans, Nat8l, Ncapd2, Ncdn, Ndrg1, Nedd4, Nefl, Nfatc2,
Nfs1, Nisch, Nkd1, Nkiras2, Nova2, Nptx2, Nr0b1, Sf1, Nrxn2, Nsg2, Ntng2, Nudt19, Oaz1, Ogdhl, Osgep, Park7, Pbx3, Pced1a, Pcgf3, Pdzrn4, Pfkp, Pgm2l1, Phactr3, Phb1, Pik3r3,
Pla2g6, Plppr2, Pnma2, Podxl2, Pou3f1, Pou3f3, Pou3f4, Ppp1r15a, Prmt5, Prokr2, Psme3, Ptpro, Rab33b, Rab39a, Ralgapa1, Rap2c, Rassf2, Rbms2, Rcc2, Reep1, Reep3, Rhbdd3, Ric3, Rnf10, Rnf185,
Rps12-ps3, Rps27a-ps3, Rps6ka2, Rps8, Rrp12, Rxra, Sarm1, Sars2, Sbk1, Scn1a, Scn2b, Scrt1, Sema3c, Sema6d, Septin5, Setd7, Sfmbt2, Sh2b3, Sh3bp5, Sh3rf1, Shmt2, Sipa1l2, Slc1a4, Slc2a3, Slc6a15,
Slc7a5, Slc8a2, Slit1, Slx4ip, Snapin, Snx5, Son, Spata31f1c, Spg7, Srrm4, Srsf4, Sstr2, Stk33, Suds3, Syt1, Syt4, Tab2, Thrb, Tlk1, Tmed9, Tmem108, Tmem184b, Tmem260, Trak2, Trank1,
Triobp, Trp53i11, Ttc8, Ttc9b, Ttl, Ttpal, Ubn1, Umps, Unc13b, Ung, Vash1, Vsig10l, Wdr13, Wdtc1, Wnt7b, Ypel2, Ywhae, Zbtb22, Zc3h6, Zdhhc24, Zfand3, Zfhx4, Zfp362, Zfp862-ps, Zfp946

Set: Electroporated 48 Circslc45A4 Slc45A4 GSE124000 1
Study: GSE124000
